# PUS1

Organism: Homo sapiens
Source: Harmonizome dataset CM4AI KOLF21J CRISPRi Gene Perturbation Atlas
Set type: gene perturbation
Association: gene-gene perturbation associations by differential expression of gene A following perturbation of gene B
Measurement: gene expression by RNA-seq

pseudouridylate synthase 1. This gene encodes a pseudouridine synthase that converts uridine to pseudouridine once it has been incorporated into an RNA molecule. The encoded enzyme may play an essential role in tRNA function and in stabilizing the secondary and tertiary structure of many RNAs. A mutation in this gene has been linked to mitochondrial myopathy and sideroblastic anemia. Alternate splicing results in multiple transcript variants.[provided by RefSeq, Sep 2009] (NCBI Entrez Gene Database, 80324)

Increased expression (211):
ZSCAN5B, IL5RA, CYP4A11, GJB3, FOXR1, LYVE1, TUBB1, TLX2, UNC45B, PEAR1, BHLHE22, GPR52, PI16, DUXB, GNLY, TMEM176B, FGL1, MUC2, PDYN, CXCL1, NCKAP1L, TRIM42, ZAP70, GRP, NMUR2,
CHRNA10, PNLDC1, SLC10A6, PRSS21, HRG, CPLX4, GALR2, C8orf74, SHE, WNT8B, TREML1, CRYGB, PTK6, MPO, MYO1G, OR9K2, DEFB109B, SPATA31C1, MLN, SRPK3, FCMR, OR51M1, UGT2B4, OSTN, OR13H1,
RHCG, MCHR2, CFAP97D2, SMIM35, MYMK, UBE2L5, DYNLT4, GASK1B, HTD2, STYXL2, FGFBP1, FAM131C, IL1R1, CD300LG, FPR1, RNF151, PDILT, FOXL1, SLC6A18, ALB, TNFRSF13B, CFAP99, SCRT1, TSPO2, S100G,
EXOC3L4, PIWIL1, C1QTNF9, HSPB6, SLC45A2, TLR1, SLC5A1, P2RY13, RPA4, TF, GSTA1, DLX3, C2CD4B, CSF3R, WDFY4, NR5A1, ANKRD33, ALOX5AP, ALOX15B, ACKR2, SLC38A3, MOS, FNDC8, CCL25, MR1,
SLC6A13, ADAM7, GOLGA6C, DEFB107B, HHATL, ALOXE3, TNR, IL40, CSTA, RGS11, GRIN1, TEX19, C6orf15, DPT, CCNI2, CYP2D6, GLT6D1, GAGE1, RTN4RL1, LRRC31, IFITM10, BIN2, CFB, SPNS3, EFCAB3,
EOMES, BHLHA15, ALLC, LANCL3, MZB1, NYX, VCAM1, NGB, KCNJ15, CLCA2, KCNA7, ACSS3, CHAF1B, CBX5, SMARCE1, IGSF10, ZNF263, HDGFL2, PSAT1, ODR4, GABRR1, FCGBP, WNK4, DBT, ARSK,
VCX, ZBTB45, DEPTOR, CYP4V2, USP31, UBA5, LOC124906010, CYP2C8, MUC16, PRB3, DUSP26, F10, SPX, CHRNB2, ADH6, MFSD6L, NLRP7, IL17C, ITIH4, CACNA2D4, DUSP2, ZNF581, SCN4B, SNRPB, PLA2G2A,
PYGB, PDPR, CMPK2, PCED1B, RPS9, PSMD12, KCNAB2, TACC2, SRBD1, PLXNA1, DLL3, SLC25A46, PNLIPRP1, GUCY1A2, FZR1, UFC1, ZNG1C, RNF122, RPRD1B, SNX22, VCPIP1, TBCE, CEP152, LIMD1, NDUFB10,
CR2, RBM34, ANKUB1, IFITM1, TAF1B, USP18, ELK3, RPN1, AGBL1, WBP2NL, KMT5A

Decreased expression (106):
- NHLRC4 (NHL repeat containing 4)
- PHYHIPL (phytanoyl-CoA 2-hydroxylase interacting protein like)
- GNRH1 (gonadotropin releasing hormone 1)
- LVRN (laeverin)
- TLDC2 (TBC/LysM-associated domain containing 2)
- ZC2HC1B (zinc finger C2HC-type containing 1B)
- TMEM100 (transmembrane protein 100)
- ADAM21 (ADAM metallopeptidase domain 21)
- CYP2C19 (cytochrome P450 family 2 subfamily C member 19)
- DDX4 (DEAD-box helicase 4)
- EPO (erythropoietin)
- CPB2 (carboxypeptidase B2)
- TRPV6 (transient receptor potential cation channel subfamily V member 6)
- PNCK (pregnancy up-regulated nonubiquitous CaM kinase)
- S100B (S100 calcium binding protein B)
- RBM44 (RNA binding motif protein 44)
- IFIT2 (interferon induced protein with tetratricopeptide repeats 2)
- ALG10B (ALG10 alpha-1,2-glucosyltransferase B)
- STARD6 (StAR related lipid transfer domain containing 6)
- SLC46A2 (solute carrier family 46 member 2)
- CELF6 (CUGBP Elav-like family member 6)
- THAP8 (THAP domain containing 8)
- FETUB (fetuin B)
- DUSP8 (dual specificity phosphatase 8)
- PCDHGB1 (protocadherin gamma subfamily B, 1)
- CCDC27 (coiled-coil domain containing 27)
- KISS1 (KiSS-1 metastasis suppressor)
- TSPAN16 (tetraspanin 16)
- ORM2 (orosomucoid 2)
- SPMAP2L (sperm microtubule associated protein 2 like)
- MAB21L1 (mab-21 like 1)
- GDPD3 (glycerophosphodiester phosphodiesterase domain containing 3)
- AKNAD1 (AKNA domain containing 1)
- SP140L (SP140 like nuclear body protein)
- NIPAL4 (NIPA like domain containing 4)
- SMPD3 (sphingomyelin phosphodiesterase 3)
- KCNK7 (potassium two pore domain channel subfamily K member 7)
- PHOX2A (paired like homeobox 2A)
- HTR1A (5-hydroxytryptamine receptor 1A)
- ZNF221 (zinc finger protein 221)
- PUS1 (pseudouridine synthase 1)
- GNGT1 (G protein subunit gamma transducin 1)
- ARL14EP (ARF like GTPase 14 effector protein)
- RWDD2B (RWD domain containing 2B)
- CPNE2 (copine 2)
- AOAH (acyloxyacyl hydrolase)
- NAT9 (N-acetyltransferase 9)
- NPIPB13 (nuclear pore complex interacting protein family, member B13)
- FAM117B (family with sequence similarity 117 member B)
- FZD5 (frizzled class receptor 5)
- MYH3 (myosin heavy chain 3)
- PPP2R2B (protein phosphatase 2 regulatory subunit Bbeta)
- LRP5 (LDL receptor related protein 5)
- PPAT (phosphoribosyl pyrophosphate amidotransferase)
- TMOD4 (tropomodulin 4)
- GPR87 (G protein-coupled receptor 87)
- PNMA8B (PNMA family member 8B)
- TWF2 (twinfilin actin binding protein 2)
- RAI1 (retinoic acid induced 1)
- WFDC2 (WAP four-disulfide core domain 2)
- KCTD8 (potassium channel tetramerization domain containing 8)
- ACIN1 (apoptotic chromatin condensation inducer 1)
- TMEM238 (transmembrane protein 238)
- PLEKHG3 (pleckstrin homology and RhoGEF domain containing G3)
- ACAD8 (acyl-CoA dehydrogenase family member 8)
- GTF2F2 (general transcription factor IIF subunit 2)
- SNX2 (sorting nexin 2)
- VMA12 (vacuolar ATPase assembly factor VMA12)
- PON1 (paraoxonase 1)
- RASSF10 (Ras association domain family member 10)
- FAM13B (family with sequence similarity 13 member B)
- TAS2R31 (taste 2 receptor member 31)
- ENKUR (enkurin, TRPC channel interacting protein)
- PXK (PX domain containing serine/threonine kinase like)
- PSMC2 (proteasome 26S subunit, ATPase 2)
- DGKE (diacylglycerol kinase epsilon)
- CELSR2 (cadherin EGF LAG seven-pass G-type receptor 2)
- C1QTNF7 (C1q and TNF related 7)
- EPOP (elongin BC and polycomb repressive complex 2 associated protein)
- GABRB1 (gamma-aminobutyric acid type A receptor subunit beta1)
- NPIPB7 (nuclear pore complex interacting protein family member B7)
- NPSR1 (neuropeptide S receptor 1)
- ATAD2 (ATPase family AAA domain containing 2)
- INTS7 (integrator complex subunit 7)
- ACTG2 (actin gamma 2, smooth muscle)
- NTF3 (neurotrophin 3)
- SYT15B (synaptotagmin 15B)
- ZNF699 (zinc finger protein 699)
- EGLN1 (egl-9 family hypoxia inducible factor 1)
- UCK2 (uridine-cytidine kinase 2)
- RCSD1 (RCSD domain containing 1)
- GPX2 (glutathione peroxidase 2)
- RNGTT (RNA guanylyltransferase and 5'-phosphatase)
- SERF1A (small EDRK-rich factor 1A)
- RSPO4 (R-spondin 4)
- ATG16L2 (autophagy related 16 like 2)
- BBS9 (Bardet-Biedl syndrome 9)
- TCEA2 (transcription elongation factor A2)
- SLC10A7 (solute carrier family 10 member 7)
- BAX (BCL2 associated X, apoptosis regulator)
- FGGY (FGGY carbohydrate kinase domain containing)
- BDH2 (3-hydroxybutyrate dehydrogenase 2)
- CRISPLD2 (cysteine rich secretory protein LCCL domain containing 2)
- ZNF559 (zinc finger protein 559)
- SNX7 (sorting nexin 7)
- TNFAIP8 (TNF alpha induced protein 8)
